Ssfa2 Deficiency mouse GSE13585 sample 591
Mus musculus, Enrichr library Gene Perturbations from GEO

Study: GSE13585
Set type: genes differentially expressed after knockdown, knockout, mutation or overexpression of the named gene
Resource: http://www.ncbi.nlm.nih.gov/geo/

Up-regulated or higher (262):
0610005C13Rik, 1200015M12Rik, 1810055G02Rik, 3930401B19Rik, A130040M12Rik, Aass, Abcg5, Acaa2, Acadm, Acadvl, Acat1, Acot3, Acox2, Acsl1, Adh5, Agt, Ahcy, Ahsg, Akr1a1, Aldh6a1, Aldob, Ang, Angptl4, Apcs, Apoa5,
Apob, Apoc2, Apoc4, Apoh, Aqp9, Por, Arg1, Arrdc3, Asl, Atp5pd, Azgp1, Bnip3, C3, Cat, Cd1d1, Cdo1, Chchd10, Clu, Cox4i1, Cp, Cpn2, Cps1, Cpt1a, Creg1, Crot,
Scp2, Cth, Ctsl, Cyb5a, Cyp2a12, Cyp2b13, Cyp2c37, Cyp2c50, Cyp2c54, Cyp2d10, Cyp2d22, Cyp2d26, Cyp2d9, Cyp3a13, Cyp3a25, Cyp4a10, Cyp4a14, Dcn, Dcxr, Ddx3x, Depp1, Gpt, Dus1l, Eci2, Egr1,
Ehhadh, Lbp, Eif1, Eif5, Ephx1, Ephx2, Ero1a, Errfi1, Etfa, Etnppl, Evi5, F2, F5, Fau, Fetub, Fga, Fgb, Fgl1, Fh1, Fmo3, Fn1, Fth1, Ftl1, Gclc, Gclm, Glrx,
Glrx5, Glud1, Glul, Cycs, Gm10268, Gm10709, Gm12191, Gm13363, GM20309, Gm4076, Gm5805, Gm6402, Gm8225, Grn, Gsta1, Gsta2, Gsto1, Gstp1, Hbb-b1, Herpud1, Hhex, Hmgcs2, Hoga1, Hp, Hsd11b1,
Hsd17b11, Hsd17b13, Hsd17b4, Hsd17b6, Igfbp1, Igfbp2, Ildr2, Inmt, Insig2, Itih3, Itih4, Klf9, Lamp2, Ldha, LOC100044627, LOC100048552, LOC100503055, LOC100503721, Lpin1, Lrg1, Man2a1, Mat1a, Mdh2, Mfsd2a, Mpc1,
Mreg, Mt1, Mug1, Mug3-ps, Naca, Ndufa10, Ndufa2, Nfkbia, Nlrp12, Nnmt, Nr0b2, Nr1i3, Hrg, Oat, Orm2, P4hb, Pah, Pck1, Pdcd4, Pde3b, Pex39, Phyh, Pigr, Pipox, Plpp3,
Ppara, Ppib, Ppm1k, Pzp2, RAB1, Rbm3, Rdh7, Rdh9, Reep6, Retreg1, Retsat, Rida, Rnase4, Rnf128, Rpl10, Rpl10a, Rpl11, Rpl13, Rpl13a, Rpl14, Rpl18a, Rpl21, Rpl23, Rpl24, Rpl27,
Rpl27a, Rpl28, Rpl35, Rpl35a, Rpl36, Rpl36al, Rpl36a, Rpl37rt, Rpl38, Rpl39, Rpl6, Rpl7a, Rpl8, Rps10, Rps14, Rps15, Rps15a, Rps16-ps2, Rps17, Rps27a, Rps27rt, Rps28, Rps5, Rps6-ps4, Rps7, Rps8,
Rps9, Scarb1, Sdc4, Sephs2, Serpina1a, Serpina3m, Serpina3n, Slc10a1, Slc25a20, Slc25a47, Slc27a2, Slc2a2, Slc37a4, Slc40a1, Slco1a4, Slco1b2, Sod1, Sord, St3gal5, Sult1a1, Sult2a2, Taf9-ps, Tdo2, Tfr2, Timm23,
Tm4sf4, Tomm20, Tspan12, Ttpa, Ugp2, Ugt2b35, Ugt2b36, Uox, Uroc1, Xist

Down-regulated or lower (337):
Tmt1b, Fabp5, Ethe1, Gm16374, Tm7sf2, Ddt, Tmem147, Mien1, Ugt2a3, Dio1, Urah, Clec4f, Hgfac, Igkv6-23, Ces2c, Gstk1, Nfil3, Tmem254, Pnp2, Krt18, Psmb7, Papss2, Pm20d1, Paqr9, Ddc,
Dgat2, Aqp8, F9, Sqle, Ugt3a1, H2-Q10, Psmd14, Fkbp2, Fads2, C8b, Acat3, Angptl8, Calr, 9030619P08Rik, Ifitm3, Dhcr24, C4b, H2-T23, Cd81, Rdh11, Bhmt, Serpina10, Ces3b, Plg, Psap,
Slc22a30, Ebp, Gm12481, Alad, Rnf5, C8g, Lyz2, Cyp2j5, Elovl6, Cyp2c68, Gstm4, Ubc, Psen2, Fggy, Ifitm2, Hsd17b12, Bud31, Abcb11, Nsfl1c, Apol9b, Gstm3, Mt2, Copz1, Echdc3, Ifi47,
Stra6l, Ces2a, Mup3, Tubb2a, Apol7a, Mup10, Maob, Pebp1, Srebf1, Rplp0, Fasn, Me1, Ca3, Cyp4f14, Manf, Cyp3a41b, Anxa5, Hacl1, Ugdh, Apoe, Tmsb4x, Lamp1, H2-D1, Cbs, Nudt7,
Pcbd1, Slc25a1, Hmgn1, Tecr, BC005537, Osgin1, Gsta3, Elovl5, Aldh1a1, LOC100048884, Tars1, Nherf1, Hagh, Aldh1l1, Dhrs3, Acsl5, Eif4a2, Fabp2, Msmo1, Fdps, Sdc1, Fam25a, Cisd1, Selenbp1, C4bp,
Wfdc21, Phlda1, Cfi, Ly6a, Mup7, Erg28, Itih1, Slc22a7, Tmem205, Msrb1, Hsp90b1, Cyp51, Cyp7a1, Dbi, Selenok, Dhcr7, Nadk, Alb, Nrn1, Nat8f2, Haao, Mcfd2, Cyp2c23, Gls2, Comt,
Apoa1, Igtp, Gjb1, Acat2, Pmvk, Cops9, Ccs, Slc29a1, C8a, Ccl9, Hamp2, Gjb2, Hsd17b2, Igfals, Nit2, Ppia, Bst2, GM3601, Hsp90ab1, Pygl, Ces1f, Idh1, Fah, Slc3a1, Nsdhl,
Slc22a1, Tat, Mlxipl, Cebpa, Qprt, Lap3, Pxdc1, Rnf125, Rgn, Gbp10, Cyp2c70, Agxt, Aldh9a1, C9, Selenop, Bhmt2, Hao2, Scd1, Sec14l2, Csad, Pcyt2, Smdt1, Pgrmc1, Gapdh, Sc5d,
Dap, H2bc22, Actg1, Echs1, Lyz1, H2bc4, Cyp17a1, Cyp3a44, Cyb5b, Gm9790, Elovl2, Sult2a8, H2-K1, Slc38a3, Adtrp, Sumo2, Ugt2b5, Stard4, Upp2, Qdpr, Lipc, Mbl1, Ifi27, Cyp2f2, S100a10,
Cst3, B230114P17Rik, Iigp1, Cyp3a16, Lss, Scpep1, Lipa, Acly, Pter, Tfpi2, Cyp27a1, Pxmp2, Apoa4, Mbl2, Pon1, Krt8, Hamp, Adh1, Atp5me, AW112010, Orm1, Gamt, Keg1, Ppp1r3c, Tsc22d1,
Tlcd2, Pctp, Igf1, Serpina6, Cyp2a5, Gm3150, Idi1, Myl6, Plin2, Mvd, Serping1, Gstm2, Ptms, Tuba1b, Snx3, Selenow, Cyp8b1, Prpf8, Prdx5, Mpnd, Serpina3k, Irgm1, Tmbim6, Nat8f1, Aldh1a7,
Gpam, Cyb5r3, Angptl3, Cox7a2, Erdr1x, Ndrg2, Slc17a3, Aspdh, Pomp, Acsm1, Apoc3, Pnpo, Adipor2, Lifr, Akr1c14, Mup2, Apon, Ugt3a2, Aadac, Cyp2e1, Thrsp, Lactb2, Aldh4a1, Tle5, Cd5l,
Mid1ip1, Fads1, Abcd3, Acss2, Sema4g, Paox, Hspa5, Tst, Pnp, AI195470, Hspb1, Hspe1, Mocos, Rplp1, G0s2, Hspd1, Crp, Atp5mk, Ghr, Gstt1, Hmgcs1, B2m, Echdc1, Fdx1, Pnpla7,
Fdft1, Paics, Pcbp1, Dcaf11, Serpina1c, Gstm6, Shmt1, Id3, Ly6e, Pltp, Lgals9, Klkb1
